# (R)-Verapamil (hydrochloride)_HT-29

Organism: Homo sapiens
Source: Harmonizome dataset Tahoe Therapeutics Tahoe 100M Perturbation Atlas
Set type: drug perturbation
Association: gene-drug perturbation associations by differential expression of gene following drug perturbation
Measurement: gene expression by RNA-seq

(R)-Verapamil (hydrochloride) perturbation in HT-29 cell line (Tahoe Therapeutics)

Increased expression (100):
RPS12, RPS17, RPL18, RPS3, RPL23, TRAPPC9, RPS19, RPS4X, RPL26, SLC45A4, ZC3HAV1, TPT1, NTN4, PRR5L, ERRFI1, ST3GAL1, RNF213, IFIH1, LMO7, RPL36, HSD17B2, PTPRF, ZSWIM6, LCN2, PRKN,
DDX5, VCL, CTNND1, ABTB2, CYP3A5, S100P, SON, IGF2, TNFRSF21, TUFT1, PLK2, PRRC2C, SMAD3, RPL9, EIF3A, HIVEP2, NACA, KDELR1, UTRN, ADARB1, BABAM2, ARHGAP23, MYL12B, UQCRB, RPL37A,
INTS6, LPCAT1, CCNYL1, CTBP2, RPS8, RBBP6, PPARG, PPP6R3, ADGRG6, NEDD4L, TGFA, ZBTB7A, SPIDR, IFIT2, EGFR, EHBP1, CREBBP, RPL17-C18orf32, HOMER1, MYO1E, ITGA2, SERINC1, OASL, ETV6, IER2,
BCL2L1, TOB1, GPRC5A, STIM2, CLPTM1L, ID1, MT2A, CFB, NCEH1, CDC42BPA, RPL32, DDX60, LUC7L3, MAML3, PARP14, METTL15, B4GALNT3, FMN1, CFTR, MAN1A1, BCAR3, WDPCP, ITFG1, MGLL, ACTN1

Decreased expression (100):
LYZ, FTH1, PTMA, GAPDH, HSP90B1, RPS6, LDHA, FRY, PDIA3, PABPC1, FTL, SLC12A2, ANXA2, HSPA5, GOLGA4, RPL35A, PGK1, GFPT1, LOC112694756, AHNAK, RPLP1, AGR2, S100A6, TXNRD1, RAD21,
ERO1A, ACTG1, PKM, RPS13, ITPKC, HSPD1, ANKRD11, KRT8, ENO1, RAB7A, PIK3C2A, RAB1A, EGR1, WASF2, LAMA4, CANX, FNDC3B, SNTB1, P4HB, MUC5AC, EEF2, KMT2C, CD55, POTEF, TPM4,
TBL1XR1, KPNB1, YWHAB, SBF2, TMEM123, EPCAM, NDRG1, S100A10, RPL13A, LRRFIP1, ZMYND8, ASH1L, RSF1, AGAP1, DSTN, TAX1BP1, KRT19, RPLP0, CD2AP, ARHGEF12, ABHD2, PARP4, KDM2A, GNPDA1, TM4SF4,
KDM3A, LOC102724023, ST14, TAS2R14, EEF1G, EIF2S2, KRT20, RTN3, GSK3B, ZNF292, RBCK1, TAF15, KIF5B, ERBIN, TRIB1, ARF1, RHPN2, RPL19, EIF1, RPL4, IARS1, ESYT2, EPS8, ASNS, IQGAP1
